Set: MYC KO MOUSE GSE58079 CREEDSID GENE 2553
Species: Mus musculus
Database: Enrichr library TF Perturbations Followed by Expression
Study: GSE58079
Set type: genes differentially expressed after knockdown, knockout, mutation or overexpression of the named gene
Resource: http://www.ncbi.nlm.nih.gov/geo/

Up-regulated or higher (263):
Adamts6, Tmc8, Rnf19a, Mir24-1, Papss2, Pou2f2, Ly6g5b, Tnfsf8, Cd96, Flna, Trim16, Lxn, Mxd4, Zdhhc15, Il1r2, Gbp5, Gtpbp2, Sqor, Ecm1, Ifi209, Utrn, Orm2, Ccl1, Eeig1, Gna12,
Bcl3, Krtap21-1, Mir29c, Lsp1, Prkch, Pdlim5, Rsu1, Ifit1, Tlr1, Ccr8, Relb, Ccl20, Ahr, Samd9l, Fas, Suox, Tagap, Gpr34, MIR103A2, Ifit3, St8sia1, Kif3b, Abca7, Rigi, Adgre5,
Runx1, Errfi1, Pla2g4f, Plekho1, Il13, Serpini1, Pdk2, Il2, Ipcef1, Cd200, Arhgap4, Nlrc3, Jak2, Scml4, Anxa3, Slc4a11, Gata3, Emp1, Ypel2, Mir155, Npas4, Zbp1, Crebrf, Klf3, Dusp6,
Foxp3, Dusp10, Acvr2a, Rasa3, Insl6, Ikbke, Slc9a9, Arhgef3, Itgae, Hid1, Ypel3, Ikzf4, Mtmr9, Esr1, Nfkbiz, Il1a, Atp6v0a1, Timp2, Sp100, Slamf7, H2az2, Penk, Maged2, Ckb, Eng,
Arhgap31, Rgs10, Tgfbr1, Ccl5, Hsd11b1, Wls, Nrn1, Gba1, Cd69, Ypel5, Ccl22, S100a1, Cd74, Lfng, Dennd5a, Il9, Tnip1, Tafa3, Lax1, S1pr1, Ccr7, Plcb2, Kit, Bcl6, Ccr6,
Cd3g, Optn, Nmb, Hectd2, Rora, Pdgfb, Ctsw, Pld3, Itgb2, Csrp1, Dennd1c, NR1I4, Cd79b, Padi2, Tnfsf11, Atp2b4, Myh9, Izumo4, Irgm1, Pacsin1, Cyth4, Izumo1r, Nedd9, Ldlrad4, Tapbp,
Tmem50b, Axl, Fgf2, Cast, Syp, Tnfsf4, Egr2, Ube2h, Csf2, Angptl2, Tgfbr2, Nfkbia, Mgat5, Inpp5k, Asap1, Ifi27, Igflr1, Acp5, Phactr2, Slc2a6, Scin, Ptger4, Chst15, Cd55, Il21r,
Adgrg1, Bloc1s1, Clcf1, Acp3, Ephx1, Il3, Lag3, Btg1, Capg, Kynu, Sesn3, Ssh2, Fcrl1, Cd86, Sympk, Nlrc5, Asb2, Bach2, Pmepa1, Nrp1, Cpeb4, Gabarap, Gpr83, Akap13, Scn1b,
Cd70, Rgs1, Xaf1, Il6st, Anxa2, Tax1bp3, Cd226, Rnf149, Txnip, Rorc, Ripor2, Hsd17b11, Adgrg5, Spib, Dgka, Cyria, Arhgap45, Ssh1, Slc25a24, Plgrkt, Gzma, Zyx, Orai1, Prkca, Rgs16,
Il10ra, Cd274, Tmem71, S100a13, Psap, Lonp2, Nod1, Dgkz, St3gal1, Lrig1, Gdi1, Parp8, Smyd3, Cd82, Dapl1, Rasgrp1, Cd68, Vwa5a, Zbtb18, Niban1, Id2, Pias3, Stat1, S100a4, Cpd,
Cxcr6, Gpr68, Ptms, Gpr183, Lad1, Plekhg2, Cotl1, Mtmr3, Herc6, S100a6, Itm2b, Grap2, C12ORF57

Down-regulated or lower (270):
Hspbp1, Exosc1, Slc25a33, Mrps18b, Mtap, Snord49a, Fut4, Dimt1, Nudcd1, Nop16, Tada2a, Eef1e1, Snord35a, Pop1, H4c11, Ipo4, Snord14d, Suclg2, Sigmar1, Snora23, Fkbp4, Rpf2, Mybbp1a, Mrpl38, Mns1,
Gnl3, Slc39a10, Ercc8, Pprc1, Bex2, Dus4l, Fastkd2, Mrpl47, Snora33, Smyd2, Mdn1, Tnfrsf21, Pfkl, Elovl6, Pnpt1, Prmt1, Gls2, Rpp14, Snora52, Hemgn, Nob1, Mettl13, Rmrp, Snora73b, Ube3d,
Ddx56, Hspa9, Simc1, Polr2k, Prxl2a, Plac8, Pwp1, Snora65, Ndufaf4, Nat10, H4c6, Snord73b, Ak4, Aatf, Snord47, Dohh, Ruvbl1, Aasdhppt, Kyat3, Snora74a, Ifitm1, Dctd, Rpp25, Naa25, Ahcy,
Psat1, Nop2, Cmss1, Sco1, Maoa, Bzw2, Snord57, Nip7, Snora69, Ifrd2, Slc68a1, Klrk1, Dtd1, Utp4, Ifitm3, Prmt5, Galk1, Lyar, Mrps27, Wdr43, Wdr3, Bag2, Clpp, Snord37, Urb2,
H19, Nefh, Snora26, Icam2, Wdr55, Utp14a, Tsr2, Snora7a, Cdca7, Emilin2, Qtrt2, Tma16, Ydjc, Wdr77, Dyrk3, Knop1, Got1, Snord42b, Mphosph6, Snord87, Asns, Slc35f2, Utf1, Rpl30, Qtrt1,
Rangrf, Egln3, Gsto1, Psmg1, Pus7l, Timm10, Slc16a1, Fam185a, Lpcat4, Snord22, Snora70, Snord68, Utp20, Nme4, Sdad1, Rrp9, Snora24, Polr1a, Klrc2, Ccdc163, Myc, Xpot, Ppil1, Bspry, Zcchc10,
Arhgdig, Noc3l, Srm, Polr3d, Pecr, Slc19a1, Nt5dc2, Ndufaf6, Mrm3, Nup43, Snord49b, Tspan4, Slc16a3, Wdr4, Snora62, Klrc1, Rrp15, Mecr, Nsun2, Fads2, Snora75, Shmt1, Ccdc116, Nol11, Rpl13a,
Mphosph10, Tpi1, Tomm5, Znrd2, Polr1b, Gemin6, Gar1, Grwd1, Atad3a, Wdr74, Tfap4, Snord53, Tnfrsf8, Il1rl1, Ryk, Nln, Mfsd2a, Ftsj3, Clybl, Snora73a, Timm9, Eif2b3, Lipg, Lap3, Snord38a,
Brix1, Bcat1, Pus7, Spire1, Ctps1, Slc25a13, Adk, Pgd, Acsl3, Zc3h8, Dusp7, Mettl1, Aarsd1, Mrto4, Utp15, Batf3, H2ac4, Snord1b, Adi1, Snord82, Snord58b, Lrp8, Gusb, Ptpn5, Tmem97,
Fnip2, Bnip3, Rpp40, Pdk1, Dnph1, Irak1bp1, Cables1, Ndc1, Mthfd1, Wdr75, Mrps5, Pgm2, Ist1, Ppan, Snora21, Timcc, Sfxn1, Nifk, Akap1, Gcat, Wdr12, Trmt10a, Nsun5, Smyd5, Slc25a37,
Gpatch4, Shmt2, Thop1, MT2A, Dkc1, Yars1, Top1mt, Coq7, Snord52, Snord33, Fabp5, C1qbp, Pdp2, Polr2f, P2ry14, Pdss1, Wdr36, Gatm, Cenpv, Cluh
